# Kmt2d (DataSet_11_291)

Organism: Mus musculus
Source: KnockTF
Method: differential expression after knockdown or knockout of a transcription factor or cofactor; direction is not given

Most changed genes, in the source's order (200):
Rhox4b, Vmn2r42, Igsf9b, Myh13, Lpo, Ablim2, Sis, Tmem178, Rhox4e, Cacng3, Nrgn, Celf6, Adamts16, Slitrk6, Serpinb10, Cr2, Gm15217, Mycbpap, Boll, Col2a1, Slc28a2, Bglap2, Jph3, Slc6a12, Slc67a1,
Elavl4, Gm6682, Lgals7, Ggt5, Traf1, Lrat, Stox1, Cldn18, Scg2, Slc17a1, Foxd2, Gpr21, Arhgap8, Slc22a30, Myt1, Slc25a34, Tex35, Adora1, Sucnr1, Icos, Slc35d3, Ntm, Igsf21, Krt36, Qrich2,
Vmn2r-ps54, Phactr3, Slc9a3, Pde9a, Dmkn, Lrrc66, Pkp3, Cyp2ab1, Arap2, Scg3, Fer1l4, Trim30b, Cox6b2, Chgb, Skint7, Lct, 1700012B09Rik, Itgad, Golt1a, Kcne1, Capn3, Pclo, Cacna2d2, Acot4, Igf2,
Dntt, Acvr1c, Sult2b1, Prss57, Tppp, Serpina3g, Acan, Wdhd1, Krt76, Morn3, Sgca, Chrnd, Col17a1, Dio1, Shisa6, B3gnt3, Kcnt1, Cpvl, Nefm, Duox2, Sim1, Hk3, Amph, Sh3tc1, Dppa2,
Bin2, Ms4a4c, Adcyap1r1, Gpr15, Gng7, Opn5, Foxn1, B3galt5, Gucy1b2, Trpm1, Ntrk1, Ctse, Mpl, Nxph1, Leap2, Popdc1, Ampd1, Cdh23, Slco1b2, Cxcl3, Crb1, Gulo, Gm4297, Dennd1c, Pagr1a,
Dpysl5, Cd74, Rdh9, Tmem239, Plcb2, Rpl34-ps1, AU018091, Papln, St8sia6, Agmat, Cckar, Ttll6, Cd200r1, Mrc1, Gjc2, Nfasc, Muc2, Inmt, Gm13290, Fmn2, Kcnc4, Ccdc13, Fstl4, Tmem184a, Slco1a4,
Abhd12b, 4930474N05Rik, Abcb11, 1700029H14Rik, 1810065E05Rik, Scg5, Naip6, Gm3336, Ly6f, H3f5, Angptl1, Tlx2, Slc4a1, Obscn, Sorcs1, Gbp4, Zfp389, Kcnq4, Gm5901, Cyp2j5, D7Ertd443e, Slc18a1, Capn9, Cxcl13, Barx2,
Snx20, Grb7, Krtap2-20, Stk32b, Scn4a, Ngef, Ildr1, Cd180, Nek10, Dao, Tbxa2r, Asb11, Gpr61, Slfn5, Blnk, Pim2, Prss56, Pla2g2a, Pkd1l2, Pik3cg, Spag16, Ltb4r1, Tmprss2, Ccdc27, Opn4
